Organism: Homo sapiens
Source: Harmonizome dataset LINCS L1000 CMAP Signatures of Differentially Expressed Genes for Small Molecules
Set type: small molecule perturbation
Association: gene-small molecule associations by differential expression of gene following small molecule perturbation
Measurement: gene expression by L1000 assay

Increased expression (123):
1060P11.3, AHNAK, AKR1C1, AKR1C2, ALCAM, AOPEP, AOX1, APBB2, ASMTL, ATP5MC2, ATP9A, BBLN, BCL6, BTG1, C1orf115, CAMLG, CBLB, CCL4, CD14, CES1, CFB, CHRDL1, CLU, CRIP1, CSNK2A2,
CSTB, CTDSP2, CTSF, DIAPH2, DNAJC12, DST, EIF4B, FAIM, FAXDC2, FGR, FOXO4, FTH1, GABARAP, GLUL, GOLGA8H, GRN, GSN, H2AC6, H2BC5, HBP1, HERPUD1, HLA-DPA1, IFI27, IFITM2, IGBP1,
IGFBP7, IRF9, IRS2, ISG15, JUP, KLHL24, LAMB2, LETMD1, LGALS8, LOC399491, LTA4H, LTBP2, MAGED2, MAOA, MINDY1, MMP9, MTSS1, MUC1, MXRA7, MYLK, MZF1, NOP53, NUMA1, ORAI3, PAN2,
PAPSS2, PDGFC, PENK, PGLS, PIK3IP1, PKD1P1, PLSCR3, POLD4, PPL, QARS, RALGDS, RAP1GAP, RARRES1, RBP1, RETREG2, RNASE4, SAT1, SCGB1D2, SCNN1A, SELENBP1, SELENOP, SERPINA1, SERPINB3, SERPINF1, SH3BP4,
SHANK2, SIDT2, SLC38A2, SMAD3, SNHG32, SPSB3, STAT6, SULT1A1, TACSTD2, TMT1A, TNFSF10, TNS3, TP53I3, TPP1, TRIM22, TRIM8, TSC22D1, TSC22D3, TSPAN4, TXNIP, WDR13, WDR19, WDR45

Decreased expression (93):
TIPIN, RFC5, ENOPH1, COX11, HNRNPAB, CCL2, PPIF, POLE2, FABP5, PRKAR2B, PSPH, PRPF4, TPM4, MRTO4, CCNE2, CNN3, HELLS, PHLDA1, UCHL5, INPP4B, TNIK, MRPS28, DDIT4, DNMT1, STRA13,
ID1, RCAN1, VRK1, PBK, ARL4C, RTN1, MRPL12, GINS1, TFRC, FEN1, EREG, HACD3, ATAD2, LTF, MOCOS, RRM2, TMEM158, HOXB7, CENPU, TIAM1, PCNA, CDC6, GPRC5A, AGPAT5, MELK,
AKAP12, CDC25A, CCND1, GOLM1, MRPS16, IGFBP3, HPGD, MCM10, RAD51, NAT1, EMG1, RFC2, SHCBP1, TIMM8B, DHFR, NIBAN1, TUBG1, HIGD1A, NDC1, FOSL1, MALL, TIMELESS, ZWINT, SCG2, AK4,
PDE4B, FABP7, ME2, SDC1, SERPINE2, GINS2, PHLDA2, MYBL2, PHB1, SLC16A1, TNC, DTL, CTPS1, DNAJC9, RGS2, ASF1B, MCM4, PSMG1

Set: BRD-A18328003_GDC-0980_HCC515_24_h_3.33_um
